# CPC006 EFO27 6H-BRD-K31342827-12.12

Organism: Homo sapiens
Source: Enrichr library LINCS L1000 Chem Pert
Set type: genes differentially expressed after treatment with a drug or compound
Resource: https://clue.io/

Up-regulated or higher (58):
ABAT, ALDH3A2, ANAPC5, ANKRA2, APMAP, ARHGAP28, ATP6V0E1, ATP6V1E1, BAHCC1, BMP8A, CACNB2, CASP1, CCND2, CDC14B, CIB2, CMA1, CMAS, CPNE6, CPOX, DENND2D, DICER1, DNAJC22, EEF1D, ELK1, ENPP1,
FAIM, FBXO38, FN1, FRZB, FZR1, GAPDH, GOLGA1, GUF1, HLA-DRA, INPP4B, KIAA0753, LOC644450, LPGAT1, MYOZ1, NOTCH1, NPAS2, NR2E3, NR3C1, NTRK2, PLEKHJ1, PREPL, PVALB, PVR, RFC5, SLC25A4,
STAMBP, TMEM230, XPO7, ZNF821, ZSCAN18, ZSCAN2, ZSCAN5A, ZWILCH

Down-regulated or lower (57):
ACOT7, ACTB, AGRN, AKR7A3, ALDH18A1, ALOX5AP, ANKRD10, ATF5, ATP6V0A2, ATXN2L, CD44, CES3, CFAP68, CLN8, COCH, COL11A1, COL4A3, CPS1, CUL4B, DDR2, DYNLT3, EIF2B3, ENTREP3, ETF1, FBP2,
FBXO5, FOXM1, FUBP1, GATA3, GOLGA2, GPER1, GRIK1, GRIN1, H2BC8, HESX1, HNRNPH2, IL16, KCNF1, KCNQ1, KIAA0319L, KIF15, KIF2C, KRT10, LSR, MFNG, NKAPD1, NRIP3, OXA1L, PPP1R14B, PSMA7,
PWP1, RRAGA, RRP1B, TAFAZZIN, TFDP1, XK, ZNF783
